Gene list: (R)-Verapamil (hydrochloride)_A498
Species: Homo sapiens
Database: Harmonizome dataset Tahoe Therapeutics Tahoe 100M Perturbation Atlas
Description: (R)-Verapamil (hydrochloride) perturbation in A498 cell line (Tahoe Therapeutics)
Set type: drug perturbation
Association: gene-drug perturbation associations by differential expression of gene following drug perturbation
Measurement: gene expression by RNA-seq

Increased expression (100):
SPTBN1, SMAD3, PLOD2, NRIP1, MYH9, NRP2, NAV2, EXT1, ABTB2, TXNRD1, YWHAG, TRIO, HIVEP2, RPS4X, CSF1, CRIM1, ANKRD33B, JAK1, APP, PALM2AKAP2, GPRC5A, YWHAQ, SEPTIN9, PTPRJ, STAT3,
SHB, SPAG9, MBNL2, CXCL8, SRGAP1, ARRDC3, PAX8, ADAM17, MSR1, FNDC3B, RNF213, RUNX1, CREB5, ANXA5, LPCAT1, PDLIM5, ERRFI1, MORF4L2, HSP90AB1, DNAJB6, DOCK5, ICAM1, TNRC6A, NFE2L1, ACTR3,
ACTN1, ARHGAP26, HDAC9, AFF1, CTBP2, TUFT1, NFAT5, ETS1, IRS2, MBNL1, ACTN4, KCNMA1, FMNL2, WAC, ELF3, DCBLD2, ANXA1, IFI44L, ATF3, TLE4, ECPAS, CHD1, TOB1, DDIT4, GFPT2,
UBE2H, PTPN12, SOX9, NDRG1, UBA6, RPS2, XPO1, NIBAN1, TUT7, PTPN14, FXR1, BCL2L1, SPATS2L, YWHAZ, ZMIZ1, FLNB, NEDD4, ASAP2, USP12, MB21D2, NFE2L2, NCKAP1, RBFOX2, KTN1, TSC22D2

Decreased expression (100):
FRMD4A, VIM, GPC6, TMSB10, CP, HSPA5, TPT1, SPARC, HLA-B, FTL, IGFBP3, GAPDH, RPL35A, ZCCHC7, PTMA, HSP90B1, CTSD, RAI14, P4HB, CAVIN1, TPM4, ASPH, APOL1, PLIN2, ACTG1,
SLC5A3, RPS24, ANXA4, EIF1, RPL34, FN1, ACSL4, TSHZ2, RPS6, SCD, PDE4D, MDM2, SPDYA, TPM1, CALD1, RPS13, OXR1, EHBP1, S100A6, PRKCA, TANC2, RPL31, HSPB1, TTC3, SCFD2,
UBC, RPS27A, GCC2, MTDH, ASH1L, UBE2D2, CUX1, RPS8, P4HA2, ZBTB20, SERPINE2, GFPT1, MAP1B, HLA-C, B2M, HLA-E, ARL4C, POTEF, MRPS6, NUFIP2, VCL, GLIS3, RPL19, VDAC1, TMEM263,
AKR1B1, RHEX, TM4SF1, RPLP2, CMIP, RRBP1, ZMYND8, RPL7A, CAP1, KPNB1, CLMP, CD63, PREX2, MON2, COL8A1, CALR, LOC112694756, CHCHD2, GNAS, RPS21, CD82, LIMA1, RPS6KA2, LAMB3, RPL9
